# Hydrocortisone-Hemisuccinate

Organism: Homo sapiens
Source: Enrichr library LINCS L1000 Chem Pert Consensus Sigs
Set type: genes differentially expressed after treatment with a drug or compound
Resource: https://maayanlab.cloud/sigcom-lincs/#/Download

Up-regulated or higher (247):
MSL1, CISH, IGFBP6, S100A2, CST1, PLAAT4, TGM2, SIDT2, PCLAF, APMAP, CSTA, FBXW2, C7, SERPING1, FGF9, ERLIN1, PLAAT3, S100A7, SFTPB, SPRR1B, HOMER2, TSKU, OLFML1, BASP1, KRT6B,
KRT18, TNFSF10, AMIGO2, AQP3, TARP, COL3A1, CLUH, DEFB1, RETSAT, EPB41L4B, GZMB, CDC20, ADH1B, GZMA, GRB14, G6PD, VPS28, ZBTB16, DCN, LAMB1, POU2AF1, HSD11B1, HCLS1, SLAMF1, STAT1,
SIK1, CCL18, RXRA, CYP2E1, SLC1A1, DEPTOR, RHOB, OPN3, CCL5, GADD45B, TLE1, CFH, SMYD2, DIPK1A, MYH11, CS, MMP7, LY6E, PTEN, HIP1R, F12, SEC16A, SLC22A1, ISLR, MED24,
C5AR1, ZFP36L2, CASP7, HBD, GRHPR, CST6, HLA-DQA1, TPD52L1, DSP, FAM13A, LTF, MTA1, LUM, MLPH, AREG, EEF1D, KRT14, THEM6, S100A9, FKBP11, FBP1, RRM2, GUSB, MKNK2, AFM,
DPYD, ASPN, ITK, LAMB2, KRT7, TSC22D3, FMO3, CEBPD, CLDN8, EVL, VTCN1, EFEMP1, PDCD4, IL2RB, GOLM1, SLC31A2, MOCOS, SLPI, KRT6A, DLD, GNAS, C3, CD8A, FOXO1, AGRN,
SRD5A1, RGS2, HMGN3, WDR7, DHRS1, AKAP9, BCR, NCKAP1L, SCGB2A2, MARCO, CPSF1, S100A8, BCHE, MAOA, USP3, APOD, CLDN7, GLRX, KLRK1, SDC1, VWA8, TKT, CYB5A, SCGB2A1, SLC5A6,
CHST15, GANAB, GPI, GNLY, NPY1R, KIT, PRF1, SUV39H1, FIS1, PDZK1, SFN, CPM, PRKCSH, ALOX5AP, DMXL2, KRT17, TNFRSF17, RREB1, STAT4, PPL, C6, NFKBIA, DEPP1, DNAJC7, S100A12,
OSR2, LBP, HSPA8, AUTS2, MAOB, SHTN1, ACOX2, FADS3, CYP3A4, ZFP36, ACSL1, MPO, CLCA2, IRS2, GSTK1, KMO, SORBS2, PTPN3, VLDLR, PACSIN2, CYP2C9, GABRP, IKBKE, GALNT2, TACSTD2,
AQP9, SCNN1A, TM9SF3, STAP1, PDGFRA, CYP1B1, CRYBG1, HOXC6, CITED2, RALGDS, AUH, IFI30, SLC26A2, CD46, SCGB1D2, PDLIM1, CTSW, RAB25, GYPC, CD14, C1R, VAMP8, RAD23B, CD53, NR2F2,
PRSS8, GOLGA8A, TMX4, PGR, MBD2, EPHX1, IRS1, TFPI2, NDUFS2, PGAP3, MKNK1, PCCB, EFHD1, SEMA3C, LIMCH1, MMP11, NELFCD, MCOLN1, ELP1, CA12, FAM3C, JADE2

Down-regulated or lower (246):
ITGA6, CACNA1A, COQ10B, GPX2, SCRG1, ATP1A2, ETV5, HSP90AA1, MAFF, IFI44, GPC3, ATP6V1D, HSPB8, SST, APOA2, AFP, SPON1, ARMCX2, PCSK1, CD44, MID1, IFRD2, AIMP1, CRABP2, UPP1,
VPS35, RCAN1, NXT1, IFI6, SELENOP, PLLP, RAP1GAP, ID1, TMEM158, SPRY2, NR1D2, CXCL14, CLIC4, PTX3, TNFRSF21, PTPRN2, KRT20, SUCO, ECM1, DUSP4, LYZ, TNNT1, PDPN, SPINK1, HIGD1A,
PAQR3, RCN2, KIF5B, GAB2, BTG3, COPS7A, ARL4C, NTRK2, UTP18, PHLDA1, LXN, HEPH, ENO2, FEZ2, ACOT9, PSMD2, FGFR3, MARCKSL1, FRZB, JUN, GPRC5B, HDAC9, TBX3, ENPP1, ANXA3,
ACAT2, TFF1, IPO5, PRNP, IFIT1, RFNG, F2RL1, PLPP3, RAP2A, SCG5, PMAIP1, CCK, G3BP1, LGALS4, TERF1, IER3, CLU, PCP4, CSRP2, FABP5, MUC2, SACS, CANT1, NPTX2, HERC5,
RNF128, ANOS1, CXADR, LRP8, GPNMB, PKIA, TENT5A, L1TD1, FHL1, SPARC, PPP1R15A, PHACTR2, INPP5F, UVRAG, HSPH1, BBOX1, MMP3, ARG2, FN1, NTS, EFNB2, LGALS3, EIF5, DLX2, CCL2,
ABCG2, HBEGF, CREB3L1, PER3, CEMIP, TCEAL2, SDC2, CXCL8, CYCS, TUBB2A, SPINK4, FAM107A, SERPINI1, CNPY3, ANXA5, PCSK1N, DNMT3B, TGFBR2, MXRA5, DKK3, CHI3L1, SUMO3, SYNJ2, APOA1, CPE,
SCG2, DUSP3, SLC43A3, POLR2K, MX1, DHRS2, ATF3, NANOG, PLIN2, MYBPC1, PTPRZ1, VAT1, BMP2, EPHA4, PLP1, CADM1, TNFRSF12A, GALNT6, IL6ST, PEA15, DNAJB6, IGFBP3, S100P, GDF15, TUBB2B,
TMEM38B, PTN, TRIM9, SPAG16, CCL20, FGFR1, ZC2HC1A, PTGS2, PRUNE2, ASCL1, CEBPZ, TSPAN5, MTCL1, ARHGAP29, SERPINH1, PPP1R3C, PAK1, WIPI1, HMOX1, ID4, HSPA1A, DUOX2, SELENOW, GPM6B, SOD1,
FABP7, DIAPH2, TEX10, AHSG, ENOPH1, STX3, BEX4, CEBPG, SOCS2, ITGA2, IFRD1, AP1S2, NUP58, AQP1, CGRRF1, SOX9, ZNF124, FOSL1, CA2, AKIRIN1, MSH2, RAP1GAP2, ODC1, RBP4, TF,
GAP43, DCBLD2, BCAS1, ARMCX1, TNFAIP6, ADD3, MDK, PMP2, BEX1, TM4SF1, ADIRF, TCN1, FKBP1B, NRIP3, DOK5, CRYAB, CCND2, BCAT1, CNN3, RBM34, TCEA1
